Gene list: LJP006 MDAMB231 24H-palbociclib-3.33
Species: Homo sapiens
Database: Enrichr library LINCS L1000 Chem Pert
Set type: genes differentially expressed after treatment with a drug or compound
Resource: https://clue.io/

Up-regulated or higher (29):
- LAMA5 (laminin subunit alpha 5)
- BST2 (bone marrow stromal cell antigen 2)
- AHNAK (AHNAK nucleoprotein)
- SLC16A7 (solute carrier family 16 member 7)
- L1CAM (L1 cell adhesion molecule)
- AMIGO2 (adhesion molecule with Ig like domain 2)
- LPIN1 (lipin 1)
- TFPI (tissue factor pathway inhibitor)
- CD47 (CD47 molecule)
- SPATA20 (spermatogenesis associated 20)
- SULT1A1 (sulfotransferase family 1A member 1)
- ISG15 (ISG15 ubiquitin like modifier)
- CD55 (CD55 molecule (Cromer blood group))
- GSTM3 (glutathione S-transferase mu 3)
- SST (somatostatin)
- TM4SF1 (transmembrane 4 L six family member 1)
- LDLR (low density lipoprotein receptor)
- LGALS3BP (galectin 3 binding protein)
- CAP2 (cyclase associated actin cytoskeleton regulatory protein 2)
- MAGED2 (MAGE family member D2)
- GLS (glutaminase)
- LDOC1 (LDOC1 regulator of NFKB signaling)
- SP100 (SP100 nuclear body protein)
- PYCARD (PYD and CARD domain containing)
- RGS4 (regulator of G protein signaling 4)
- SCD (stearoyl-CoA desaturase)
- CYP4B1 (cytochrome P450 family 4 subfamily B member 1)
- PTX3 (pentraxin 3)
- FOSL2 (FOS like 2, AP-1 transcription factor subunit)

Down-regulated or lower (151):
ANP32E ASF1B ASPM ATAD2 AURKA AURKB BIRC5 BLM BRCA1 BUB1 CCNA2 CCNB1 CCNB2 CCNE2 CD24 CDC20 CDC25A CDC45 CDC6 CDC7 CDCA3 CDCA8 CDK1 CDK2 CDKN1A
CDKN3 CDT1 CENPA CENPE CENPF CENPM CENPU CEP55 CEP76 CHAF1A CHEK1 CTBP2 CXCL12 CXCL14 DBF4 DEPDC1 DLGAP5 DONSON DSCC1 DTL E2F8 ECT2 EIF5 ELF5 ESPL1
EXO1 EZH2 FANCI FBXO5 FEN1 FOXM1 GINS1 GINS2 GMNN GTSE1 H2AX H2AZ1 H2BC8 H4C3 HJURP HMGB1 HMGB2 HMMR KIF11 KIF15 KIF18B KIF20A KIF23 KIF4A LMNB1
LTF MAD2L1 MAP7 MCM10 MCM2 MCM3 MCM4 MCM5 MCM6 MCM7 MELK MKI67 MMP9 MSX1 MYBL1 MYBL2 NCAPG NCAPG2 NCAPH NDC80 NEIL3 NEK2 NEMP1 NSD2 NUSAP1
OIP5 ORC6 PBK PCLAF PCNA PLK1 PLK4 POLE2 PRC1 PRG2 PRIM1 PTTG1 RACGAP1 RAD51 RAD51AP1 RANBP1 RFC2 RFC3 RFC4 RFC5 RMI1 RNASEH2A RRM1 RRM2 S100A8
SCGB1D2 SCGB2A2 SFRP1 SHCBP1 SMC2 SMC4 SPAG5 SPARCL1 SPC25 SPDL1 STMN1 TACC3 TMEM97 TMPO TOP2A TPX2 TRIP13 TROAP TTK TUBB4B UBE2C UBE2S UBR7 VRK1 YKT6
ZWINT
